Organism: Homo sapiens
Source: Harmonizome dataset LINCS L1000 CMAP CRISPR Knockout Consensus Signatures
Set type: gene perturbation
Association: gene-gene associations by differential expression of gene A following perturbation of gene B
Measurement: gene expression by L1000 assay

Increased expression (249):
HS2ST1, PRKACB, DNAJC12, WT1, RARRES1, AK4, CAMK2N1, FBXO11, PRPS2, CYP1B1, BCL2A1, EMX2, CLDN10, PTP4A1, SAT1, TNFSF10, TFPI, RNPS1, RAD23B, EPCAM, GABRP, CSRP3, TMEM158, CLDN8, ARPP19,
COL4A5, TCIM, ARHGEF3, TUBB2A, GPRC5B, BAMBI, GLIPR1, CXCL1, NEDD9, ODAM, GRB7, SLC39A8, GPR65, CTBS, PLAT, CXCL3, ZNF267, ITK, MICAL2, MARCKS, TNFAIP3, ETNK1, QPCT, CMAHP, RNF144A,
KRAS, WDR7, LY75, MS4A1, CHKB, MAGEA3, GALNT1, ACP3, SOSTDC1, TSC22D1, HNMT, MSMB, EAF2, CD59, BIRC3, GREB1, ATP8B4, TOX3, PITX3, HSD11B2, PLIN2, WFDC2, CLEC2B, CCND1, ZNF184,
CDC42EP3, ZBTB10, MMP7, LPAR6, MAN1A1, RGS10, KYNU, TGM2, RASGRP1, TRIB2, CD86, SLC12A1, SPTSSA, MRS2, RAI14, DIPK1A, KLRB1, NHS, H2AC8, SYT1, CITED2, ELF5, THBS1, AGTR1, C1RL,
SERPINB9, CD69, CALB1, SERPINI1, ERLIN2, ECI2, PRAME, DRC9, PIR, C1orf115, ADPRM, SSX2IP, CYTIP, FAM171A1, CD27, ATXN1, PRKCA, CLEC2D, CXCL8, PLAU, EIF2AK3, ENC1, FCN1, CTNNA2, SAMSN1,
MRPS16, B4GALT5, LINC00623, ZNF518A, IRS2, PIP5K1B, MYO5A, KCNN4, TFEC, CXCL5, CCR7, SLC22A4, ZNF277, FPGT, RNF167, DOCK4, PLA2G4A, DYNC2LI1, PAEP, MPO, GNS, MIPEP, LXN, MINPP1, NCOA3,
MNS1, GAD1, ERAP2, LMO2, GCA, SLC30A10, DHRS9, PLPP3, SLC15A2, GMNN, DEPTOR, RAPGEF4, CEACAM1, ANXA1, NPR3, BMP4, ARFGAP3, ZNF226, TOX, ADAMDEC1, SH3GL2, COG7, EHF, RGS1, AKR7A2,
IDO1, IL33, HPGDS, CD44, OSBPL10, CXCL10, PPM1H, IDI1, IFT70A, ZBTB38, MT2A, PEA15, ENTPD1, SOCS6, PON2, PPP2R3C, SLC44A4, TKTL1, CPA3, MGAT4A, TREM1, IGFBP1, CNTN1, SLC38A6, TCEAL1,
SELL, RBKS, PPP1R11, AKAP12, HERPUD1, CTSH, CTH, GIMAP6, PAH, MICA, BTN3A3, SGMS1, ZBED8, KLF10, HSPA2, TGFBR3, ABI1, RPS6KC1, ITGAV, HCRT, MT1G, MS4A4A, STXBP6, BTG3, TSPAN12,
CCL5, SLC22A3, ALDH1A1, RHOBTB1, CNN1, PHYH, CYTL1, RGCC, GSTA1, MEIS2, RIPK2, DMD, IFT52, LRIF1, PITPNC1, PIGK, IPCEF1, SLC6A14, NFIL3, SSX1, PTBP2, CLEC4A, MSMO1, NOX4

Decreased expression (250):
FIS1, CXCL14, ECM1, GPX3, CD320, HSPB8, LY6D, PLAAT3, SPRED2, LY6E, ELN, CALML3, BEX1, SPRY2, CTSZ, CNPY3, CASP2, SPRR2B, CHI3L1, PCOLCE, KRT13, THBS4, PXDN, SPRR1A, MX1,
LSM5, RETREG1, RGS5, TIMM17B, EIF5A, LDOC1, PBX3, COL6A2, BGN, TCF4, ALDH2, SFN, TTC39A, AUTS2, FABP5, CHIC2, SLCO4A1, PTN, SSBP2, CFD, EEF1A2, SPRR3, RBM34, GSTP1, KRT16,
SKIC2, PDGFRA, CEBPA, PGGHG, CEACAM6, MAP7, PLEKHM1, AURKB, PFKL, ADIRF, MFAP2, MGP, DSG3, RHCG, CRNN, FSTL1, TRIP6, LAMP5, CYBA, PTP4A3, RAB25, CRYAB, GABRE, LGALS4, STIP1,
ERBB3, PTPN13, COXFA4L2, MCM7, CLIC3, RET, HOPX, AGPAT2, NUTF2, PERP, SDC2, XPO7, PRRX1, BMP2, STEAP3, UCHL1, GLUL, OPHN1, PRDX2, TMPRSS11D, FBLN2, GSN, MMP3, REEP1, LOXL1,
NFATC3, ATP8B1, COL6A1, AREG, EPS8L2, HNRNPL, ABCA2, SORBS3, IL13RA2, DDX21, IVL, HOXC6, ATP5F1D, GUSBP3, MMP15, FHL1, HIP1, RNH1, TGFB3, CTSE, GLTP, AEBP1, MGLL, PPP1R3C, SPRR1B,
SH3BGRL3, SLC38A1, CACNA2D2, CLTB, REC8, FBXW12, ZNF160, SPINK5, TNNC1, HOXC10, SRC, CEACAM5, CGA, PPP1R1A, AMDHD2, SERPINB4, HEBP2, TMEM259, SLC67A1, SCAF11, DDR2, CTSG, IMPDH1, KRT18, KRT6B,
EFS, PCDH9, BST2, NOTCH3, EIF2S3, MMP2, SNX7, GPC1, AK1, RGS16, PPL, SHMT1, TP63, ARVCF, GPX4, NNAT, AKR1B10, PSMC3, WASHC5, APOA4, RHBDF1, ZNF611, TUBB2B, TALDO1, BAHCC1,
ITGB2, PLCB3, COLEC12, TRRAP, NDRG4, EIF4G1, TGM1, PHLDA3, CTBP2, LMNB2, PDGFRB, MPRIP, PLLP, FMOD, CYB5R2, MN1, TTR, TNNI2, CRCT1, CBS, SCD5, KRT6A, MAPT, SOD3, GAMT,
SCUBE2, RND3, HACL2, MFAP4, CALR, CDA, SDC1, SERPINB5, FLRT3, ETFB, FMO2, SOX11, TPBG, SLURP1, LTBP4, CHAF1A, PTPRE, HACD2, JPT2, TMPRSS11E, F12, METRN, EMP1, MXRA8, LYPD3,
HAUS2, MZB1, ZBTB20, PDIA4, ELANE, FCGRT, IGFBP6, COL4A2, NDRG1, TFF2, UST, HYI, CTPS1, C4BPA, GNG12, REEP4, MYBL2, SLC5A6, RCAN3, GSDMD, PRODH, MRPL23, RBMS3, PRDX6, PSMD2

Set: BCAP31
B-cell receptor-associated protein 31. This gene encodes a member of the B-cell receptor associated protein 31 superfamily. The encoded protein is a multi-pass transmembrane protein of the endoplasmic reticulum that is involved in the anterograde transport of membrane proteins from the endoplasmic reticulum to the Golgi and in caspase 8-mediated apoptosis. Microdeletions in this gene are associated with contiguous ABCD1/DXS1375E deletion syndrome (CADDS), a neonatal disorder. Alternative splicing of this gene results in multiple transcript variants. Two related pseudogenes have been identified on chromosome 16. [provided by RefSeq, Jan 2012] (NCBI Entrez Gene Database, 10134)
Link: https://ncbi.nlm.nih.gov/gene/10134
